Gene set: CPC006 HCC515 24H-imd 0354-10.0
Species: Homo sapiens
Database: Enrichr library LINCS L1000 Chem Pert
Set type: genes differentially expressed after treatment with a drug or compound
Resource: https://clue.io/

Up-regulated or higher (159):
HEG1 HMX1 ACTR1A EDEM3 LOX THAP11 PQBP1 SIKE1 PLCE1 DEXI JPT2 ELP4 CCNA2 HK1 BATF JUN HIGD1B CFP FAM53C RIT1 HSD17B11 OAT PLXNA1 GJA9 PAX4
DENND2D DHRS7 BTF3P11 BAZ2A HFE CYP2R1 TAX1BP1 MAGOHB DPM2 LRFN4 NR3C1 NAXD NOTCH1 CPD APOE EEF1E1 ADCYAP1 PEX5L BLM BMP3 HAUS5 CEP76 CAPN10 HTR5A SPATA6
CDKN2A STXBP2 PWP1 HUS1 TRAP1 A2M RPA2 ANP32A TRIM13 RFPL2 CBLL1 CORT ERLIN1 EIF4E DNMT3L RFX1 CYP39A1 CAV2 C2CD5 GUCY1B1 CDHR1 PPARG ABI2 PRKAG2 CHRNA9
PAIP1 NRF1 RGS5 CORO2B DCTD ACTG1 APEH GTF3C1 EMC7 STK10 FUS SLC22A1 ST6GAL1 KIAA0753 DOCK6 PHKB HIGD2A PLS3 EDA CFH CROCC ACAN CHEK2 EZH1 C5
CACNA1D CD7 PTK2B ATXN10 CRBN EDA2R PMM2 PNLIPRP2 TANC2 POLE2 SYNGR3 FRS2 B4GALT4 PRAME MPIG6B GTSE1 DCAF10 SDHAF3 CYP1A2 ESR1 ITGA10 COPS7A RHOV BCR MAIP1
VWA7 COTL1 POLD4 SPPL2B CLASP2 DSTNP2 GNLY ASRGL1 RNF34 PPIA CDK4 PLP1 PROS1 GATD3 DTL ANGPT2 DPH2 GUCY1B2 ARHGAP12 A4GALT AKR1C2 PLXDC1 SLC30A10 SYK ITPR2
PDIA3 DDX18 SH3BP5 CALM1 COL1A1 CCL25 AGO2 CAV3 CCR9

Down-regulated or lower (286):
AADAC, AAK1, ACADL, ACOT13, ACOT7, ACSBG1, ACTA1, ACTB, ACTR5, ADAM17, ADAM3A, ADAM5, ADAMTS9, ADCK2, ADCY1, ADGRA2, ADGRB1, ADGRB3, ADGRE3, AGGF1, AHCYL2, AKR1C1, AKT1, AKTIP, ALAD,
ALOX12, ALOX12B, ALOX5, ALPL, AMBRA1, AMD1, AMH, ANAPC5, ANKHD1, ANKLE2, ANKRD12, ANKRD2, ANO10, ANXA3, AOAH, AP4S1, APAF1, APC2, APOA1, APP, APPBP2, APRT, ARAP3, ARHGAP25, ARHGAP26,
ARHGEF40, ARHGEF6, ARID4B, ARL1, ARL6IP4, ARMC8, ARSB, ASAH1, ASB1, ASCL1, ASGR1, ASNS, ASTN1, ATP5MJ, ATP5PD, ATP6AP2, ATP6V1D, ATP8B4, ATP9A, AURKA, B3GNT3, BACH1, BAD, BAHD1, BBIP1,
BBS7, BCAR3, BCL2, BCL6, BCLAF1, BICC1, BLNK, BMAL1, BRAP, BRD3OS, BRD4, BTD, BTN3A1, C22orf31, C2CD2, C7, C8A, CACNA1I, CADM4, CALHM2, CALM1, CALR, CALU, CAPNS1, CCDC81,
CCL22, CD164, CD47, CD68, CD84, CD86, CDC14A, CDC16, CDC42EP3, CDH18, CDH2, CDKL5, CDKN2D, CENPA, CEP85, CES3, CETP, CHD9, CHRNA4, CHST3, CIAO3, CLN3, CLSTN1, CMAS, CNIH1,
CNOT4, COA1, COL11A2, COL4A6, COL5A1, COMT, COPE, COPS8, COX5B, COX6A1, CPNE6, CRB1, CRK, CSGALNACT2, CTRL, CXCL1, CYP2C9, DAXX, DBN1, DCAKD, DDAH1, DDOST, DDX27, DDX5, DEGS1,
DFFB, DLX4, DNAAF1, DNAJC1, DNASE2, DOT1L, DPY19L2P2, DSCC1, DUSP3, DUSP7, DYNC1H1, EED, EGFL6, EIF4EBP1, EIF4G1, ELMO1, EMX1, ENOPH1, EPB41L1, ERG, ESRRA, ETF1, FBXO5, FERMT2, FGF18,
FGFR2, FKBP14, FLAD1, FOLH1, FRAT1, FRAT2, FUBP1, FUT2, FXYD3, GABRG2, GAS7, GDF2, GFAP, GFI1B, GK, GMIP, GML, GMPR2, GNB3, GPATCH3, GPM6A, GPR161, GPRASP3, GPX7, GRK3,
GRM1, GTF2A1, GTPBP4, GUCY1A2, H2AC4, H2AC6, H2AC8, H2BC5, H4C4, HAL, HAMP, HESX1, HIF1AN, HIVEP2, HNRNPC, HPCA, HROB, IARS2, ICE1, IFI44L, IGF1R, IKBKE, IL1B, IL1R1, ISL1,
ITGB3BP, ITGB5, JMJD6, KDR, KIFBP, KIR3DX1, KNG1, LAMA3, LHCGR, LINC00574, LRRC41, LSR, MACF1, MBTPS1, MEAK7, MELK, NENF, NFX1, NOLC1, NR3C1, NRG1, NRP1, OR7C1, OXCT1, PAFAH1B1,
PAFAH1B3, PDE4DIP, PDPK1, PEX11A, PIGB, PIGF, PMS2P3, PNMT, POP4, PPP1R13B, PPWD1, PRUNE1, PTPN21, PTPRC, RAB31, RETREG2, RPL39L, RPN1, RRN3, RTL10, SACK1E, SHC1, SMC4, STAT5B, TFDP1,
TGFBR2, TIMM10B, TIMM17B, TMA16, TRAM2, TRAPPC6A, TUBB6, WASF3, XBP1, YKT6, ZC2HC1C
